# Cilostazol

Organism: Homo sapiens
Source: Enrichr library LINCS L1000 Chem Pert Consensus Sigs
Set type: genes differentially expressed after treatment with a drug or compound
Resource: https://maayanlab.cloud/sigcom-lincs/#/Download

Up-regulated or higher (246):
ACTA2, ADD3, ADH1C, AGT, AHCY, AK4, AKAP12, AKT3, ALDH1A3, ANG, ANGPT1, ANXA6, APOA2, APOC2, ARHGAP26, ATF3, AUTS2, BBOX1, BCL3, BEX1, BRD2, C1R, C1RL, C1S, C3,
CARMIL1, CCL19, CCL21, CCN1, CD300A, CD3E, CD44, CDH2, CDH3, CDKN1B, CEP170, CES1, CETN2, CFDP1, CHCHD7, CHI3L2, CHL1, CHP1, CIB1, CLCA4, CLDN10, CLDN8, CLEC11A, COL6A3, COL9A3,
COX4I1, COX6B1, CSTA, CTNNAL1, CTSH, CX3CR1, CXCL1, CXCL12, CXCL2, CXCL3, CXCL8, CYB5R2, DACT1, DAXX, DCUN1D4, DDT, DHCR24, DLK1, DOK5, DPH5, DRC9, E2F2, EIF4B, EMP2, ENC1,
ENO2, EYA2, F12, FABP5, FABP7, FAM107A, FAM171A1, FAR2, FCGBP, FGF1, FGF13, FGFR4, FMO2, FMO4, FN1, FOSB, FXYD6, FYB1, GAL, GATM, GGH, GLDC, GLUL, GOLGA8H, GPX2,
GTPBP8, GUCY1A1, HMGA1, HMGCS2, HNRNPL, HP, HSP90AA1, HTRA1, IFT88, IL2RG, IL7R, INPP5F, ISL1, ITIH3, ITM2A, KDSR, KHDRBS3, KIF14, KIF5C, KLF2, KLF6, KLK10, KLK6, KRT13, KRT14,
KRT15, KRT19, KRT23, KRT5, LAMC2, LAPTM5, LCN2, LDB2, LOX, LTBP2, LY86, LYN, LZTFL1, MAFF, MAGEA12, MAGEA3, MAGEA6, MAL, MARCKS, MBP, MEIS1, MGP, MLF1, MMP9, MUC4,
MUC5AC, MYB, MYLK, NAV3, NDRG2, NPTXR, NR2F2, NRN1, NUCKS1, NUSAP1, OXA1L, PADI2, PAH, PBX3, PEBP1, PEG3, PHLDA1, PI3, PIPOX, PITPNC1, PJA2, PKIA, PLAC8, PLAT, PLAUR,
PLS3, PLSCR4, POLG2, PRKAR2B, PROM1, PRPS1, PTX3, PXDN, RAB25, RAC2, RARRES1, RBP1, RELB, RGS4, RIPOR2, RPP40, RPS4Y1, RSRC1, S100A2, S100A7, S100A8, S100A9, SAT1, SCML1, SELENOW,
SELL, SELPLG, SERPINA3, SERPINB2, SERPINB3, SERPINF1, SLC26A2, SLC4A4, SMYD2, SNAP25, SNCA, SORBS2, SORD, SPARC, SPINK5, SPRR3, SPRY2, SQLE, SRPX2, STAP2, STEAP1, TBC1D4, TENT5A, TEX30, TF,
THBS2, TIPRL, TLR5, TMEM176A, TMEM38B, TMOD1, TMT1A, TNFAIP3, TOMM20, TSPAN5, TSPO, TYRP1, UGCG, UGT2B28, UQCRC1, UQCRH, VCAM1, VDAC1, VSNL1, WEE1, WFDC2

Down-regulated or lower (245):
CTBP2, MX1, CRYAB, KAT2B, SLC30A1, FSTL3, CTNND1, AMIGO2, NR3C1, RNASE1, ACSL1, TPSB2, PLCB1, ATF4, MEST, MN1, STK32B, PCNA, NFATC3, ZNF395, VTCN1, INHBB, LGR4, CXCL9, MOSPD1,
FZD5, SULT1C2, ZDHHC11, AKAP8L, PIEZO1, GLS, PGRMC2, DEGS1, SALL1, HOXB2, LPCAT1, SLC39A6, SEC14L1, PDE10A, TSPAN12, LRP10, SLC7A5, SFTPB, RANBP2, MIOS, CAMSAP2, KANK1, PRAME, NEDD9, IL1R1,
IFT57, CHAC1, ANXA4, PLXNB2, GALC, CCL8, RGCC, DLX5, STAP1, PRSS8, RAI2, FKBP4, BTG2, SCGB2A2, ADNP, GBP1, PPP1R3C, ACLY, CDC20, SCUBE2, TPP1, SCGB2A1, TM4SF20, TIMM9, CNIH4,
RERE, ADGRF5, GJA1, NDNF, FADS3, ASNS, IL10RA, PRKD2, SFTPA2, KCNK3, CRK, CHN1, TGFBRAP1, CPB1, CD38, LAP3, MET, TENT4A, VPREB3, NIT1, RTN2, GUSB, DDX3X, CASP10, CPA3,
OSBPL10, ABCG1, TMEM158, C1QB, ORC1, REG1A, FABP6, CXCL11, GPER1, ALOX5, CADM1, HBD, ITGA6, EPS8L2, MLPH, IFI44, PTP4A1, FOXO1, SFTPD, HLA-C, TSPAN13, CDA, TRIB3, UBE2Q1, OAS3,
STAM, LAMA5, IDO1, SEMA3C, PLEKHM1, CELSR1, EXT1, NAV2, PDE4A, TXNDC9, SCGB1D2, PTGIS, FNDC3A, FAM168B, TFAP2A, CD2AP, TESK1, PDGFC, USP3, AKR1C3, MFSD12, STX3, SLC3A1, CYTIP, TPD52L1,
SDC3, NRP1, MFAP5, CYP1B1, BTBD3, NXN, HSPA4, PTP4A3, CD40, AGRN, ATP2B1, GAPDH, MMP2, MTRR, NVL, HOXD1, CD55, SLC4A2, CCR2, FXYD2, MBOAT7, SLC34A2, TBL1X, SLC38A1, SLC6A8,
CD209, TPSAB1, ERBB3, HSPA6, REG3A, TGFB1, FAM13A, CYP27B1, FBLN1, SLCO4A1, ZNF586, RBCK1, FGD6, IFIT1, SFTPC, ADIPOR2, UXS1, IFIT3, SLBP, SOAT1, FCGR2B, C1QA, MAP7, TPD52, ARFGAP3,
CCDC86, CD79B, IFRD1, APOD, GNAS, METRN, CARD10, IVNS1ABP, SH3BGRL, TNFRSF21, PAFAH1B1, LDOC1, SOCS2, GOLM1, SIK1, EEF1A2, FUT1, ARG2, MMP7, PRR15L, GPD1L, TMEM131, CUX1, HMG20B, PIK3C2B,
MPRIP, PLA2G4A, C2CD2, HOXB6, DYNLT1, FGFR2, TMPRSS3, SAMSN1, PIK3CA, DPP4, GNS, FOLR1, JCHAIN, SLC3A2, ARNT2, LY6E, PSAP, YME1L1, PFKL, QPCT
